Organism: Homo sapiens
Source: Enrichr library L1000 Kinase and GPCR Perturbations
Set type: genes differentially expressed after knockdown, knockout, mutation or overexpression of the named gene
Resource: https://clue.io/

Up-regulated or higher (300):
ABCC9, CDC42EP4, ANXA9, PCBD1, APIP, VNN1, STK25, IPO4, DMTN, MAP3K19, ATP2B3, ZNF335, PYGL, OR3A2, RAP1GAP, OTUB1, INSL3, NEU3, OR3A3, NPVF, CST2, AP2S1, LOC92249, PDK2, CBLIF,
IGFBP2, GGTLC2, KRT24, CFTR, CHGA, ATF7, TTC23, NCOA3, GCNT4, RARB, PLP2, INTS15, CADM1, VDR, PLEKHS1, USP3, SOX4, EFR3B, PNLIPRP2, DAXX, RPA4, LINC02249, IL13, SLC25A16, EPB41L5,
ATXN8OS, ING4, ZNF768, GRIN1, C22orf46P, TMEM80, EDN1, LOC100507424, LOC100506571, TMEM156, STOML1, FSTL4, SLTM, PGRMC2, ELK1, MAP3K13, CACNG2, ARHGAP10, TAS2R14, MATN1, GRB10, NPFF, CHN1, MAGEB4, ABCG1,
RPL7, ATP2A1, SNORA21, DKK2, HCN4, DSTYK, RECQL5, H2AC8, FHIP2B, CERS6, MMP27, BIN3-IT1, LOC729164, OCLN, SOX15, ZNF778, GPR6, CELF3, NOD1, PITX3, ZC2HC1C, ROCK2, DRD5, PIK3CD, HRH2,
SSTR2, ZNF835, SMARCA4, ST8SIA5, PPP1R10, HBBP1, IL23A, GYS2, GJA9, PDPR, FAM90A1, IL36A, TRAPPC11, PDGFB, KCNK2, UBA2, CHRNA4, FLJ20712, ARHGAP26, CARD14, ATPAF2, CXCL6, SLC24A2, UTF1, CEP290,
GPC1, ELSPBP1, PCDHGA8, ADIPOR1, DRD1, TTLL5, CXXC4, S100A7, RNPS1, LOC100294145, SUSD4, IL21, H4C8, CTIF, CYP2D6, PRKAR1B, DEPDC5, MRPL4, TRPC4, ALX3, CHTOP, STK10, LRCH1, PDE1B, LPIN1,
LOC145678, DUSP21, EFNB1, EPRS1, SYF2, ARHGEF2, CRBN, RIN1, NPY4R, ITGAX, ZNF221, P2RX2, ZNF528, PIDD1, ZNF613, MZF1, LGALS9, CLDN14, ARSD, KLHL1, MMP28, MTRF1, GLRA2, TRMO, CNTNAP3B,
RP2, MC3R, ETAA1, MTM1, VPS13D, NTRK3, MYOM2, SUPT6H, KLHL24, UBA5, INTS14, CHRNG, TBX4, CIITA, PACS2, NHP2, UNC45A, TRAPPC6A, DRICH1, PDE11A, ZNF140, PPWD1, ZFAND6, RNF122, NDST2,
SYT12, HACL2, RNPEPL1, IFNW1, FURIN, CCT8, RNF208, SMC3, CEP152, RNASEL, NXPH3, RAD52, GOLGA6A, RPS20, REPS1, SUGP1, PSKH1, ZNF76, EFNA2, ZNF518A, ACR, ARF1, RNH1, RUNX2, ZNF148,
ABI3BP, KIR2DS3, INPP5K, RYR2, PDPK1, TINF2, GPR75, KCNJ5, ELAC2, TNFRSF14, ITGB2, HEMK1, MAMLD1, VPS53, MRPL19, RPL24, RPS3A, DLGAP2, POLR2F, KNOP1, CBARP, PHEX, KCNV2, MTMR10, CAMK1G,
MIP, PSTPIP1, LARP7, NPY6RP, OPCML, PDCD6, FARP2, PMFBP1, ZNF287, DMPK, CANT1, HSPA12A, IL15RA, TMEM161A, CXCR6, HTR1B, PIN1, SIK2, MATN4, ZZEF1, CABP5, ITGA9, OPRD1, MINK1, GKN1,
NIT2, HCG26, SLC13A4, P4HB, ZNF480, MAP2K5, BPHL, PDC, ZNF701, YIPF4, ZNF419, GRIN2B, NEUROD2, LGALS8, ZNF696, FBXW10B, PAM16, ROBO4, ULK2, PIN4, SEMA7A, CLDN16, PKD1L1-AS1, CAMTA2, SLC25A10

Down-regulated or lower (300):
GNL3LP1, DSCC1, CDK2, PARP2, ASNSD1, EPHA5, TUBA1B, TRAIP, GRN, HTR1D, MOCS3, BUB1, TPGS2, PBOV1, COPB2, ATP13A2, G3BP2, ZNF410, HRC, CCDC30, FOXL1, BRCA2, UPK3A, H3C1, CENPB,
DDX28, FOXD2, TMOD2, CNBP, ACTN2, CDC20, TIMELESS, NUP62, CENPI, LYZL6, PIMREG, SLC18A1, HEATR1, S100A6, PDCD2, H3-3B, CDKL5, IFNA6, UQCRC1, NUP85, PHF7, ZNF484, FAM186A, CEP72, KRT37,
KDM4D, DHRS7, SMYD5, MBTPS2, PARP1, BMPR1B, USP22, CDC25B, LOC100127972, PPA2, CDY1, MAPK1IP1L, CSE1L, PAX5, NXT1, GYPE, MYL3, CT62, SUV39H1, NSD2, WDR25, DUSP3, PSG11, ABCA11P, TBX10,
CCNB1, AMELX, TSPAN4, SUMO3, LMF2, ERI3, ZNF207, PSMB1, USP49, PDK1, TWF1, NMBR, FER, PRDM9, MFSD1, H2BC3, DPEP3, SNX24, RPL9, PRKACG, FZD10, APOBEC3B, MMP20, RAB2A, LRRC41,
COX7B, CD302, DNAJC11, TESMIN, MLEC, RIPK1, ENOX2, ADGRF1, TNNC1, XPO1, RAP2B, ZNF234, HLA-DOA, MRPL20, KIF24, LOC100287483, PTPN1, ENOPH1, PRM1, SNTB2, RNF2, KRT84, ACTG1, CCDC33, DGKE,
RAC2, FASTKD2, OR2F1, BCCIP, RAD51, ACTL7A, NIN, GRM7, NDUFB1, CANX, HNRNPA2B1, GART, RPLP0, CATSPERZ, RPL21, ZNF174, DDX17, PSMD2, PSMB2, KDSR, ARHGAP11A, PCDHB1, BPNT1, CAPN11, ZNF451,
PRDM16, KCNC2, PUS7, ELP5, EFCAB11, LGALS14, ODF1, FIRRM, TSSK1B, BBS7, DICER1, MORC1, KCND1, NAT8B, GFRA2, ZMYND8, IPO5, ELP6, DPF2, CTDSPL, RPS19, TMCO1, POLR2I, DUSP7, TPP2,
MTNR1A, SAA3P, PTTG2, PSCA, RHOBTB2, ZSCAN5A, ANP32E, MST1L, PLK4, GYPA, GAN, ADRM1, PDCD10, MED8, GFRA3, BRAP, CDX4, APOA2, ANKMY1, GPR153, RITA1, SUPT5H, RPS3, LYN, COLEC10,
MAPK8, RFPL3S, ICMT, DLD, DNAI7, LRFN4, SLC30A1, KLK15, RASSF8, CCDC86, HNRNPA0, INTS6, KEAP1, RBX1, LGMN, FAM110D, SEPTIN2, MCF2, SLC35H1, FBP2, CASKIN2, PIWIL1, IRS4, FNDC8, TSPYL5,
RPS6, MYH13, RPL3L, LOC81691, RAE1, ZNF426, KCNK13, HSP90B1, MSL3, CDKL2, SLC25A17, SEC22A, CFAP45, CABIN1, SAV1, PDLIM2, TRBV10-2, FIS1, RCOR1, TCP11, CEP97, RWDD2A, RHOT1, CDC25C, TEDC2,
NF2, RRP1B, FAM224A, TRIP13, DCUN1D4, ZIC4, OR7C1, CFAP43, SP2, KIF2C, RUVBL2, GDNF, EBF2, RNF111, BPNT2, GP2, HJURP, ANAPC1, LSM1, NDUFA2, STMN1, CDC25A, GSTM2, NIPSNAP1, MAGT1,
METTL16, LCN1, BIRC5, PBX2, NCAPG2, AQP2, SPDL1, ACHE, NPEPL1, ZNF443, QSER1, NOS3, SRM, GNGT1, CRMP1, CCDC198, TMEM164, TASP1, ZCCHC4, YIF1B, SEC14L4, CHRNB3, MRPS18C, CLCC1, TMX2

Gene list: ERBB4 knockdown 96h PC3
